Gene list: FZD5
Organism: Homo sapiens
Source: Harmonizome dataset CM4AI KOLF21J CRISPRi Gene Perturbation Atlas
Set type: gene perturbation
Association: gene-gene perturbation associations by differential expression of gene A following perturbation of gene B
Measurement: gene expression by RNA-seq
frizzled class receptor 5. Members of the 'frizzled' gene family encode 7-transmembrane domain proteins that are receptors for Wnt signaling proteins. The FZD5 protein is believed to be the receptor for the Wnt5A ligand. [provided by RefSeq, Jul 2008] (NCBI Entrez Gene Database, 7855)

Increased expression (208):
PCDHB14 GRXCR1 TEX13B OR1A1 CELA3B RAX SLC35G5 HORMAD1 BHLHE23 PDZD9 NXPH3 NPPC WDR87 MS4A6E COL19A1 SACM1L VCX2 CLEC12A SLC6A2 ZNF503 CHRNG MUC5B APOA2 CCDC39 COPZ2
GNG13 NPIPA7 GNRHR RNF133 C2orf78 GPAT2 EPHB3 CRB1 SPNS2 DMRTC1B SLC30A2 SLC30A4 ADH1A GYPB KCNRG CA6 PTGFR PTGER2 EPHB2 CD300LG SPATA31H1 RAX2 AANAT CD300LF ALX4
MYH3 DNAAF1 PDF MIOX AVPR1B IRAG2 CCDC198 CIMIP3 PRRT1B LOC124903372 ZNF593OS SMIM35 LY6L EZHIP H1-8 OR56B2 WNT16 GCSAM AWAT1 IL4 C10orf67 CBLN3 VMA21 NXPE1 TEX101
GGT6 FAP MS4A13 ARHGAP15 KHDC1L ZNF705A HTR3C ABCA8 PRDM7 NDP MS4A5 LRRC72 MLLT1 EMCN NXNL1 CCDC27 TSPAN32 FOXE3 IL19 RGCC TBC1D21 TBC1D26 SLC24A5 PRRX1 MAEL
VTCN1 THBD DAZAP1 GML CLEC4D AKNAD1 CST5 GSTT2B CT55 NOG KLHL8 TMEM132D AQP7 AQP6 CPSF4L DCAF12L2 HS3ST4 LCN1 SPINK9 SIAH3 PROK1 ZNF648 NLRP3 ASCL2 OR6B1
SLC25A31 CNR2 SLC17A6 ANKRD30B ACADL ZNF831 NR2F1 CFI CCDC83 EDN2 STOML3 GSC2 MAGEA12 SST XCR1 ZC3H11D ITGB7 PGM5 SLC17A8 TAS2R41 IP6K3 MMP10 IL33 PGR NKPD1
TMPRSS15 CENPF PADI4 PSPN USP50 LAMA4 PI4K2B CCDC149 SLC67A1 FAM89B QTRT1 ANO10 PCDHGB6 CFAP44 CLUL1 PHF11 OSBPL10 MBIP FAHD1 ABCA1 KCTD7 PPP1R14C XRCC2 GCC2 CLVS1
TTC21B MYRIP CST3 HMOX1 MOG NLRC3 ARIH1 HTR2C MATN1 CFDP1 KIAA1549L BCL11B SPP1 VWC2 NFU1 EP300 VAMP5 TMSB10 ZMPSTE24 SLBP ZNF114 ELP1 SBDS CEP55 MTMR1
CP GNG4 RELL1 TVP23A FASTKD2 ZNF385A CEP85 COBL

Decreased expression (115):
FZD5 AURKC MSX1 LOC105378220 STEAP1B TRIM58 MST1R CRLF2 ABCG2 GSTO1 SPDYE6 EPHA10 SDR42E2 FBXL6 PDE6G ZNF26 CCDC171 CALCR GPATCH11 NRSN1 CACNA2D4 CLEC19A NCKAP1L UPB1 WDR93
CHRDL2 CD96 LOX ZNF492 KCNE1 FGF23 ATOH7 TMPRSS11E KCTD11 BHLHA15 TEX46 LMNTD1 CNTN3 FAM131C RTN1 AMN GABRA4 ZNF423 P2RY13 PLET1 ERAS ZFP28 CLIP4 AMIGO1 TMEM94
SSBP3 MC1R LAMP1 DKK2 DPY30 SLC22A31 PCDHB4 CLK4 ITGA2 DAPK3 ANKS3 PACRG MTHFD1L OPCML SMYD3 TUSC3 PCSK7 XRCC6 CLDN11 RBM28 WSB2 AFAP1 DCLK2 RNF44 TINCR
PSPH RAB12 ADAMTS14 SRPX GFOD2 BBS1 TMEM183A TUBB4B CDH6 ME2 PLK4 EGFL8 ZNF585B POLR2G CKMT1A SH2D5 ZNF689 VILL BTBD1 RPL14 SORBS2 ITPRIP ECHDC3 CORO2A IL11
ALG5 AKAP3 ELOVL6 PLAAT1 TGFA ZNF600 BMPR1A SLC9A1 SMURF2 CFAP95 PRKCQ AEBP1 TAF4B RPN1 SENP2
